Organism: Homo sapiens
Source: Harmonizome dataset Tahoe Therapeutics Tahoe 100M Perturbation Atlas
Set type: drug perturbation
Association: gene-drug perturbation associations by differential expression of gene following drug perturbation
Measurement: gene expression by RNA-seq

Increased expression (100):
NAMPT, RASSF8, CXCL8, EFNA5, GDA, ELL2, DCBLD2, TXNRD1, RTN4, SPAG9, AGFG1, EPB41L3, SERPINE2, SPOCK1, PTPN12, GBE1, NEK7, ERRFI1, TFPI2, OGA, TRIO, MDM2, JMJD1C, RBM39, TNFRSF19,
CD109, USP3, BIRC6, RICTOR, TFPI, EZR, HIF1A, BZW1, PGK1, BMERB1, CNOT2, ZEB2, KMT2E, AKAP13, KMT2C, DOCK4, NUP58, CYP1B1, SCD, ITPRID2, ERO1A, BTAF1, SNX9, WDR43, PJA2,
SMURF1, NRCAM, FAM13A, KDM6A, PTK2, SOD2, TBC1D8, PPP2R2A, MGAT5, MAP4K4, DGKD, RPS6KA3, NPAS2, ESYT2, ZNF292, ANKRD28, FN1, MXI1, AFF4, ATP13A3, TSC22D2, CDH11, B4GALT5, SRGAP1, B2M,
FTH1, WDR45B, BRWD3, RBPJ, ZFAND3, MARCHF6, NCAM1, AVL9, TMSB4X, KDM3A, WAC, UGCG, ANKRD11, NCKAP1, SLK, MAP3K2, FNDC3A, ANXA5, KPNB1, NRG1, CDC73, LRRFIP1, GOLGA4, RNF145, CDK17

Decreased expression (100):
- GAPDH (glyceraldehyde-3-phosphate dehydrogenase)
- PDE10A (phosphodiesterase 10A)
- PDE4D (phosphodiesterase 4D)
- TMSB10 (thymosin beta 10)
- PDE3A (phosphodiesterase 3A)
- HSP90AA1 (heat shock protein 90 alpha family class A member 1)
- COL5A2 (collagen type V alpha 2 chain)
- PTMA (prothymosin alpha)
- UBC (ubiquitin C)
- RPS27A (ribosomal protein S27a)
- VIM (vimentin)
- RPL23 (ribosomal protein L23)
- VCL (vinculin)
- HSP90B1 (heat shock protein 90 beta family member 1)
- PRKN (parkin RBR E3 ubiquitin protein ligase)
- DST (dystonin)
- FTL (ferritin light chain)
- HSP90AB1 (heat shock protein 90 alpha family class B member 1)
- RPS8 (ribosomal protein S8)
- IMMP2L (inner mitochondrial membrane peptidase subunit 2)
- RAD51B (RAD51 paralog B)
- EEF2 (eukaryotic translation elongation factor 2)
- INTS6 (integrator complex subunit 6)
- PM20D1 (peptidase M20 domain containing 1)
- DPP10 (dipeptidyl peptidase like 10)
- LSAMP (limbic system associated membrane protein)
- RPL37A (ribosomal protein L37a)
- EIF4A1 (eukaryotic translation initiation factor 4A1)
- POTEF (POTE ankyrin domain family member F)
- PCBP2 (poly(rC) binding protein 2)
- PKM (pyruvate kinase M1/2)
- MCL1 (MCL1 apoptosis regulator, BCL2 family member)
- ENO1 (enolase 1)
- CTIF (cap binding complex dependent translation initiation factor)
- PRELID2 (PRELI domain containing 2)
- RPL12 (ribosomal protein L12)
- RPS3 (ribosomal protein S3)
- MAML3 (mastermind like transcriptional coactivator 3)
- RPS12 (ribosomal protein S12)
- MT2A (metallothionein 2A)
- RPL31 (ribosomal protein L31)
- P4HB (prolyl 4-hydroxylase subunit beta)
- P3H2 (prolyl 3-hydroxylase 2)
- NUCKS1 (nuclear casein kinase and cyclin dependent kinase substrate 1)
- ASPH (aspartate beta-hydroxylase)
- ACTG1 (actin gamma 1)
- CADM2 (cell adhesion molecule 2)
- PDIA4 (protein disulfide isomerase family A member 4)
- AHNAK (AHNAK nucleoprotein)
- HNRNPA2B1 (heterogeneous nuclear ribonucleoprotein A2/B1)
- SMOC1 (SPARC related modular calcium binding 1)
- FLNA (filamin A)
- RPL26 (ribosomal protein L26)
- DYNC1H1 (dynein cytoplasmic 1 heavy chain 1)
- LOC112694756 (uncharaterized LOC112694756)
- GPC6 (glypican 6)
- RPS19 (ribosomal protein S19)
- DNAJC5 (DnaJ heat shock protein family (Hsp40) member C5)
- BASP1 (brain abundant membrane attached signal protein 1)
- PALLD (palladin, cytoskeletal associated protein)
- ATP1B3 (ATPase Na+/K+ transporting subunit beta 3)
- CALR (calreticulin)
- RPLP2 (ribosomal protein lateral stalk subunit P2)
- ZSWIM6 (zinc finger SWIM-type containing 6)
- LAMA5 (laminin subunit alpha 5)
- LIMCH1 (LIM and calponin homology domains 1)
- HSPA5 (heat shock protein family A (Hsp70) member 5)
- RPL9 (ribosomal protein L9)
- RPL19 (ribosomal protein L19)
- AGAP1 (ArfGAP with GTPase domain, ankyrin repeat and PH domain 1)
- PCDH15 (protocadherin related 15)
- NCOR2 (nuclear receptor corepressor 2)
- HDAC4 (histone deacetylase 4)
- RPLP1 (ribosomal protein lateral stalk subunit P1)
- RPS29 (ribosomal protein S29)
- RPS4X (ribosomal protein S4 X-linked)
- PRDX1 (peroxiredoxin 1)
- SET (SET nuclear proto-oncogene)
- AUTS2 (activator of transcription and developmental regulator AUTS2)
- NPM1 (nucleophosmin 1)
- RPS23 (ribosomal protein S23)
- ADGRD1 (adhesion G protein-coupled receptor D1)
- ADARB2 (adenosine deaminase RNA specific B2 (inactive))
- RPS6 (ribosomal protein S6)
- RPS27 (ribosomal protein S27)
- PDLIM5 (PDZ and LIM domain 5)
- RBMS3 (RNA binding motif single stranded interacting protein 3)
- NAP1L1 (nucleosome assembly protein 1 like 1)
- AGTPBP1 (ATP/GTP binding carboxypeptidase 1)
- ANTXR1 (ANTXR cell adhesion molecule 1)
- HSPD1 (heat shock protein family D (Hsp60) member 1)
- PTPRM (protein tyrosine phosphatase receptor type M)
- PFN1 (profilin 1)
- RPL28 (ribosomal protein L28)
- ZNF638 (zinc finger protein 638)
- PABPC1 (poly(A) binding protein cytoplasmic 1)
- PDE7B (phosphodiesterase 7B)
- PLCB1 (phospholipase C beta 1)
- VMP1 (vacuole membrane protein 1)
- SMYD3 (SET and MYND domain containing 3)

Gene set: crizotinib_NCI-H460
crizotinib perturbation in NCI-H460 cell line (Tahoe Therapeutics)
